Organism: Homo sapiens
Source: Enrichr library LINCS L1000 Chem Pert
Set type: genes differentially expressed after treatment with a drug or compound
Resource: https://clue.io/

Up-regulated or higher (99):
CACYBP, PTMA, BSPRY, CCR9, COPZ2, ITGB3, NAXD, RFX1, GULP1, SYNGR3, HIGD2A, GRN, LAP3, CASP1, GHR, CYLD, CLN3, AMZ2, ERLIN1, EDDM3B, GABRB3, BATF, MELK, REG1CP, DMWD,
FOXC2, HOMER2, ALDOB, WNT7A, ABCC6, CRISP1, NKAPD1, STAMBP, PLCE1, FLJ42627, PLXNA1, ARIH1, AFF1, CACFD1, APPBP2, SORBS3, ITPR1, CORO1A, ALDH18A1, KLHL21, ZC3H7B, CA12, DICER1, DPP3, PTK2B,
SMC1A, AASS, HIGD1B, REEP4, ADH5, SLC2A6, CALM3, HNF4G, JUN, CDHR1, NOTCH1, DSG2, PTPN22, NTRK2, APOE, UBE3B, AK2, COL10A1, HSPH1, EDA2R, CLEC16A, EDA, EML3, AMT, IGHM,
ABCA5, CHRDL1, AP1S1, EPM2A, CBFA2T2, ASMTL, DNAAF2, ABCC4, NREP, PAX4, HSP90B1, WSB2, ZNF586, EP300, EHD2, RHOV, CDC25B, C1orf35, CDADC1, TLCD3A, POU5F1P4, ASGR2, COL11A2, ARHGAP28

Down-regulated or lower (42):
ADSL, AIF1, ALDH9A1, ALDOA, ARAP2, ARHGAP25, ARHGEF17, ARMH3, ATXN2L, B4GALT7, CAPG, CASP10, CCDC144A, CDH6, CHD3, CLEC1B, COPS7B, COPS8, CYP1A2, DENND3, DSP, DTNA, ELK4, ENDOU, FBXO11,
GABBR1, GATA3, GBE1, GYG2, HAVCR1, IMPDH1, LPCAT4, OTUB1, PKIG, PLCB3, PLEKHH3, PLS1, PPP1R13L, QTGAL, SHTN1, SMNDC1, ZNF451

Set: CPC010 VCAP 6H-BRD-A18411371-10.0
